Organism: Homo sapiens
Source: Enrichr library LINCS L1000 Chem Pert Consensus Sigs
Set type: genes differentially expressed after treatment with a drug or compound
Resource: https://maayanlab.cloud/sigcom-lincs/#/Download

Up-regulated or higher (247):
ACAT2 ACSL1 ACSL3 AEBP1 AHR AKR1C1 AKR1C2 AKR1C3 ALDH1A1 ALDH1L1 ALOX5 AMDHD2 ANKRD10 ARHGEF40 ASB13 ASPH ASPN AZGP1 BGN BHLHE40 BHLHE41 C1R C1RL CAPN1 CBS
CCL19 CCL2 CCN3 CCNG2 CD52 CD79A CD9 CDCA4 CDK14 CENPB CFB CHP1 CHST2 CILP CLC COA3 COL10A1 COL16A1 COMP CRISP3 CTSD CXCL2 CYP51A1 DAPK1 DBI
DCN DDIT4 DEAF1 DEGS1 DHCR24 DHCR7 DOCK4 DPYSL2 DUSP4 DUSP6 EBP EHF ELOVL6 EML3 EMP1 EMP3 EPHX1 ERBB3 EREG FADS1 FADS2 FAM13A FAP FASN FDFT1
FDPS FEM1B FST FTH1 G0S2 G6PD GCHFR GINS1 GLRX GNG11 GPNMB GPX4 GREM1 GSPT2 HERPUD1 HES1 HMGA2 HMGCR HMGCS1 HMOX1 HPGD HSD17B7 IDH1 IDI1 IGF2BP3
IKBKB IL1R1 IL7 IL7R IMP3 INHBA INSIG1 INSIG2 IRS2 JADE2 JCHAIN KANK1 KCNN2 KDELR3 LDLR LDOC1 LIMD2 LIPG LPAR6 LPIN1 LRFN4 LRP8 LSS LTF LY6E
MAFB MAGED1 MARCKS MGAT2 MGAT4B MGLL MMD MMP9 MSMO1 MVD MYC MYO1D MZB1 NAMPT NAV2 NBPF10 NCOA2 NFKBIA NNMT NOP10 NOTCH2NLA NRIP1 NRN1 NSDHL NT5E
NUPR1 NXT1 OMD PANK3 PC PCNA PCYT2 PDGFRL PEG10 PGD PGGHG PGRMC2 PHYH PIP PLAAT4 PLBD1 PLEC PLEKHM1 PLIN2 PNPLA3 PON3 POU2AF1 PPARG PPFIBP2 PPP3CA
PSD3 PTGS2 QPCT QPRT RAP1GAP RGS19 RIN2 RNF128 RUNX1 RXRA S100A12 S100P SAMSN1 SC5D SCD SDC1 SERPINB2 SKAP2 SLC11A2 SLC16A6 SLC20A1 SLC25A1 SLC2A6 SLC35E2B SLC37A4
SLC38A2 SLC3A1 SMAD1 SMAD7 SNAI2 SOCS2 SOD2 SORBS2 SPRY1 SPRY2 SQLE SRD5A1 SREBF2 ST3GAL6 ST6GAL1 STEAP1 TBC1D16 TBC1D9 TENT4A TFPI2 TGFB1 THBS2 TIPARP TLN1 TM7SF2
TMEM97 TMPRSS3 TMT1A TNFAIP2 TNFRSF17 TNS3 TPSAB1 TPSB2 TRIB3 TRIM2 TSKU TSPO TUBGCP3 UAP1L1 VAT1 VCAM1 VCAN VPS37B ZBED1 ZBTB18 ZFP36L1 ZMIZ1

Down-regulated or lower (245):
BAG3 NDRG1 ANOS1 ACTN2 TMEM59 GAD1 PEBP1 HOMER1 P4HA2 GPM6A TLK2 LITAF CD1B JPT1 RGS4 CASP7 RNF11 ARPC2 EPB41L2 P4HA1 P3H2 SKP1 SAT1 STX12 PALLD
AP2B1 COL4A1 RAE1 CRYZ SELL PODXL LAMP3 ME2 VEGFD ADAM19 GABARAPL1 HLA-DQA1 CDKN1A CCT8 PLOD3 TIMM22 NAP1L1 BST2 SH3BGR ATF3 GREB1 GPRC5A EBNA1BP2 CEMIP2 OXTR
AQP1 TPM2 TNNC1 BATF3 HSPA4L CSRP3 CLU CAP2 ALCAM SELENOW CRYAB PRF1 CCT4 MCUR1 MCAM PGC FZD3 KIF2C SYNGR2 MECOM COLGALT2 DIO2 ABCG2 CEMIP S100A7
CSRP2 OLFM1 CDH1 GBP1 SOD1 GYG1 HBEGF COG7 EPCAM DCTN4 ADI1 GDE1 GRIA2 TESC MAOB ANXA3 CA11 FAF1 CDH3 FXR1 RGCC PBX1 P2RY14 GLIPR1 CCT3
DEFB4A EDN3 AGTR1 SH3GL3 MSX1 GPC4 RPN2 SLC16A1 PPME1 PCM1 PCDH17 UBB SGCB SPARCL1 GSTM3 PLS1 ACTC1 BUD23 TGFBI SOX17 ODC1 ATP1B3 RBP1 STK17A PI3
BTG3 NDC1 DYNLT3 WIF1 HACD2 TREM1 SLC39A6 RCN2 TENT5A CAPZB VWA8 ENPP2 HSP90AB1 COG5 ATP6V1D REEP5 SLC2A1 ALDH1A2 GJA1 CLTB CPVL TACC1 FLNC MYBPC1 SDC2
PTBP2 COL4A6 TOMM34 PCCB MYL9 CXADR LRRN3 HAND1 MTIF2 SLC22A5 GZMB RBBP7 HSPH1 TUFT1 LAMA3 PLAGL1 GNLY OLA1 DNAJB2 CTNNAL1 COL6A3 U2AF1 EEF1A2 MLF1 IFT25
KIF5C PDE8B HLTF TACSTD2 BCAT1 PAMR1 SELENOP E2F2 KPNA4 FOXL2 EIF3I FHL2 TSPAN3 CCT2 VLDLR CNN1 COL4A5 STOM CDC42 RCAN1 LGALS3BP MYCBP ACOT7 MRPL33 EMX2
RTCA IDO1 JAM2 SDHB ACTA2 DDOST SLCO2A1 MICB COL21A1 LTA4H HDAC1 LBH MAP2K6 CADM1 WDR1 IMPDH2 PUF60 HERC5 KRT5 FBLN5 GTF3C3 ACTG2 DKK1 KRT81 TXNL4B
ARPP19 SCGB1A1 GADD45B ATP5IF1 APLP1 FZD6 KRT17 NPR3 HSP90B1 PSME4 PAICS AHSA1 HSPD1 MMP12 IFI27 RAB11FIP1 GPM6B PLOD1 HSPB8 CA2

Set: Ceritinib
